CRCGN015_MCF10A.TP53.M_24H:M05
Homo sapiens, Harmonizome dataset Carcinogenome Chemical Perturbation Carcinogenicity Signatures

dimethyl hydrogen phosphite 33.43 um perturbation at 24 h in MCF10A.TP53.M (Carcinogenome)

Set type: small molecule perturbation
Association: gene-small molecule perturbation associations by differential expression of gene following small molecule perturbation
Measurement: gene expression by L1000 assay

Increased expression (25):
POLD4, AKT1, RPL39L, RRS1, IDE, RBKS, BDH1, ADSS2, SIRT3, TIAM1, HERC6, PLEKHJ1, ACLY, TMEM134, AKAP11, FYN, PSMG2, F13A1, TBC1D3G, C1RL, CHN1, TRIM6-TRIM34, PKIG, EXOC5, ARID4B

Decreased expression (59):
- HAT1 (histone acetyltransferase 1)
- MRPS2 (mitochondrial ribosomal protein S2)
- NSDHL (NAD(P) dependent 3-beta-hydroxysteroid dehydrogenase NSDHL)
- PRPF4 (pre-mRNA splicing tri-snRNP complex factor PRPF4)
- CDKN1B (cyclin dependent kinase inhibitor 1B)
- CD320 (CD320 molecule)
- PPP2R5E (protein phosphatase 2 regulatory subunit B'epsilon)
- HSPA1A (heat shock protein family A (Hsp70) member 1A)
- MTERF3 (mitochondrial transcription termination factor 3)
- DHRS7 (dehydrogenase/reductase 7)
- YME1L1 (YME1 like 1 ATPase)
- TIMM17B (translocase of inner mitochondrial membrane 17B)
- CRK (CRK proto-oncogene, adaptor protein)
- POLE3 (DNA polymerase epsilon 3, accessory subunit)
- UBE3C (ubiquitin protein ligase E3C)
- HMG20B (high mobility group 20B)
- PPP1R26 (protein phosphatase 1 regulatory subunit 26)
- SSB (small RNA binding exonuclease protection factor La)
- DYNC1I2 (dynein cytoplasmic 1 intermediate chain 2)
- FOS (Fos proto-oncogene, AP-1 transcription factor subunit)
- DCK (deoxycytidine kinase)
- PPP2R3B (protein phosphatase 2 regulatory subunit B''beta)
- CETN2 (centrin 2)
- MZT2A (mitotic spindle organizing protein 2A)
- NGRN (neugrin, neurite outgrowth associated)
- KRT14 (keratin 14)
- EMCN (endomucin)
- ZC3H15 (zinc finger CCCH-type containing 15)
- UBAC1 (UBA domain containing 1)
- NQO1 (NAD(P)H quinone dehydrogenase 1)
- LRP2 (LDL receptor related protein 2)
- MTFR1 (mitochondrial fission regulator 1)
- NT5DC2 (5'-nucleotidase domain containing 2)
- MED22 (mediator complex subunit 22)
- TMEM268 (transmembrane protein 268)
- PAEP (progestagen associated endometrial protein)
- ASB8 (ankyrin repeat and SOCS box containing 8)
- ST6GALNAC4 (ST6 N-acetylgalactosaminide alpha-2,6-sialyltransferase 4)
- C4A (complement C4A (Chido/Rodgers blood group))
- TBC1D9 (TBC1 domain family member 9)
- IPO13 (importin 13)
- DCAF10 (DDB1 and CUL4 associated factor 10)
- KCTD15 (potassium channel tetramerization domain containing 15)
- ACVR1 (activin A receptor type 1)
- TMEM187 (transmembrane protein 187)
- SLC10A3 (solute carrier family 10 member 3)
- TCIM (transcriptional and immune response regulator)
- CPLX3 (complexin 3)
- ZNF189 (zinc finger protein 189)
- JADE3 (jade family PHD finger 3)
- BSPRY (B-box and SPRY domain containing)
- FBXW2 (F-box and WD repeat domain containing 2)
- NUDT9 (nudix hydrolase 9)
- SLC25A12 (solute carrier family 25 member 12)
- USP19 (ubiquitin specific peptidase 19)
- OTOR (otoraplin)
- BCAP31 (B cell receptor associated protein 31)
- SCUBE2 (signal peptide, CUB domain and EGF like domain containing 2)
- ZNF467 (zinc finger protein 467)
